# Genes Down-Regulated In STHdhQ7/Q7 Vs STHdhQ111/Q111 Cells In Normal Conditions GSE38001

Organism: Mus musculus
Source: Enrichr library HDSigDB Mouse 2021
Set type: gene signatures collected for Huntington's disease research
Resource: https://www.hdinhd.org/

Genes (1229):
Aatf, Abat, Abcd2, Acad9, Acot1, Acot6, Acox2, Acp6, Acsbg1, Acsl5, Acsl6, Acta2, Adam12, Adam15, Adam22, Adamts12, Adamts9, Adamtsl1, Adamtsl3, Add2, Adgra2, Adgrg1, Adm2, Adora1, Adora2a,
Adrb3, Aen, Afap1l2, Afg2a, Ago3, Agpat5, Agrn, Ahnak, Aif1, Aig1, Akap6, Alcam, Aldh1a3, Aldh1l2, Aldh3a1, Alox15, Amigo2, Angptl2, Angptl7, Ank1, Ank3, Ankrd29, Ankrd6, Ankrd66, Anks1b,
Anxa8, Aox1, Ap1s2, Ap4s1, Apoa1, Apobec1, Aqp1, Aqp5, Ar, Areg, Arfgef3, Arhgap21, Arhgap24, Arhgap6, Arhgef9, Arid4a, Arl4a, Arl6ip1, Armcx4, Arnt2, Art3, Artn, Asap2, Asgr1, Asic1,
Asns, Aspa, Asrgl1, Asxl3, Atl2, Atp10d, Atp6v0e2, Atp6v1h, Atp8a1, Auts2, Azi2, B3galt1, B3gnt5, B4galnt2, Bace1, Bace2, Bambi, Bche, Bcl2, Bcl6b, Bdkrb2, Bex1, Bex6, Bhlhe22, Bhlhe41,
Bicd1, Bik, Bmp2, Bmp2k, Bmp6, Bmp8a, Bmper, Bmyc, Boc, Bok, Bola2, Bora, Bpgm, Bri3bp, Bst1, Btc, C1ql1, C1qtnf5, Cachd1, Cacna2d1, Cacng8, Cadm1, Camk2b, Camk2d, Camk2n1,
Camk4, Camkv, Cap2, Carns1, Casq1, Cavin3, Cbln1, Ccdc122, Ccdc141, Ccdc149, Ccdc158, Ccdc166, Ccdc30, Ccdc47, Ccdc80, Ccdc88b, Ccdc88c, Ccl20, Ccl28, Ccnd1, Ccnd2, Ccser2, Cct3, Cd109, Cd200,
Cd276, Cd2ap, Cd34, Cd40, Cd44, Cd53, Cd83, Cdc26, Cdc42ep3, Cdc50b, Cdca7l, Cdh1, Cdh2, Cdh26, Cdk17, Cdk3, Cdk6, Cdkn1a, Cds1, Cdx2, Cebpz, Celsr2, Cend1, Cers4, Cfap69,
Cftr, Chchd10, Chchd7, Chd1, Chd7, Chic1, Chmp4c, Chn1, Chodl, Chrdl1, Chrna5, Chst1, Chst2, Chst7, Ciart, Cib2, Cinp, Cisd1, Ckap2, Ckb, Clcn3, Cldn1, Cldn12, Cldn23, Cldn3,
Cldn9, Clec11a, Clic5, Clu, Cmbl, Cmss1, Cnksr1, Cnn3, Cnr1, Cnrip1, Cntf, Cntnap4, Cobl, Col11a1, Col12a1, Col18a1, Col4a1, Col4a3, Col4a4, Col4a6, Col8a1, Commd9, Coq5, Coro1a, Cotl1,
Cox6b2, Cox7a1, Cox7a2l, Cp, Cpeb1, Cpeb2, Crabp1, Cracr2b, Creb3l4, Creld1, Crip2, Crppa, Cryab, Cryba4, Crybg2, Csdc2, Csf1, Csf2, Csf2ra, Cspg4, Cst6, Cth, Ctnnal1, Ctnnbip1, Ctsf,
Ctsw, Cul3, Cx3cl1, Cxcl12, Cxcl14, Cxcl5, Cxcr4, Cxcr6, Cyb5r1, Cyfip2, Cyp1a1, Cyp26a1, Cyp4b1, Cyria, Cystm1, Daam1, Dab2, Dact1, Dapk2, Dbndd1, Dchs1, Dclk2, Ddit4, Ddx43, Defb1,
Dennd5b, Dgkd, Diaph1, Dipk2a, Dixdc1, Dkk2, Dlx3, Dmrt3, Dmrta1, Dmrta2, Dnaaf2, Dnah11, Dnajc22, Dnajc27, Dner, Doc2b, Dock3, Dock8, Dok7, Dpy19l1, Dpy30, Dpysl3, Dpysl5, Drc5, Drp2,
Dtd2, Dtna, Dusp15, Dusp18, Dusp4, Dusp6, Dynap, E2f2, E2f6, Ebf4, Ebna1bp2, Ecrg4, Edaradd, Edil3, Edn1, Efcab12, Egln3, Eif1ad, Eif2s1, Eif5b, Elavl2, Elmod1, Eloc, Elovl4, Elp1,
Emid1, Eml5, Emp2, Endod1, Enkur, Eno3, Entpd1, Entpd2, Eomes, Epb41l4a, Epb41l4b, Epha2, Epha3, Epha4, Ephx1, Ephx2, Erc2, Ercc1, Erlin1, Esd, Esx1, Etv1, Etv4, Etv5, Exo5,
Ext1, Ezr, F2rl2, Fabp7, Faim2, Fam110c, Fam117b, Fam151b, Fam171a1, Fam181b, Fam185a, Fam20c, Fam217b, Fam241b, Fam81a, Farsb, Fastkd2, Fbf1, Fbxo16, Fbxo2, Fbxo5, Fbxw10, Fbxw7, Fendrr, Fez1,
Fgf10, Fgf13, Fgf5, Fgfbp3, Fgl2, Fhdc1, Fhl1, Fibin, Fjx1, Fkbp11, Flrt3, Flt1, Flt4, Flywch2, Fmnl1, Fmo1, Fmod, Fndc1, Focad, Folr1, Fosl1, Foxf1, Foxl2, Foxred2, Foxs1,
Fras1, Fryl, Ftsj3, Fut4, Fut8, Fxyd1, Fxyd5, Fxyd6, Fzd3, Fzd5, G6pc3, Gab2, Gabbr1, Gal3st4, Galnt15, Galr2, Gap43, Garem1, Gas5, Gas6, Gata3, Gch1, Gcnt3, Gdpd2, Gemin5,
Gfm1, Gfod1, Gfra1, Gipc2, Gja5, Gjb4, Gldc, Gli2, Glrb, Gng11, Golt1b, Got1, Gpatch4, Gpc6, Gpd1, Gper1, Gphn, Gpm6b, Gpr149, Gpr25, Gpr85, Gprin3, Gpt2, Grb14, Greb1,
Grem1, Grhl1, Grik5, Grk5, Gsap, Gspt2, Gsta13, Gstk1, Hacd1, Hapln4, Has2, Hbegf, Hck, Hcn3, Hcrtr1, Hdac11, Hdac9, Heatr1, Hecw2, Hey1, Hgh1, Hhex, Hhip, Hk2, Hmga1,
Hmga2, Hmgn3, Hnrnpll, Hook1, Hoxa11, Hoxb13, Hoxc10, Hoxc13, Hoxc5, Hoxc8, Hpcal1, Hr, Hrh1, Hs2st1, Hs3st3a1, Hs3st3b1, Hs6st1, Hsd11b1, Hspa13, Hspb1, Hspb6, Hspd1, Htt, Hunk, Id1,
Id4, Ifitm10, Igf1, Igfbp7, Igip, Ikbip, Il12rb2, Il16, Il18rap, Il1rap, Il33, Il7, Ildr2, Imp4, Inava, Inhba, Inhbb, Inpp5d, Insm1, Ints1, Ints6, Ipmk, Ipo5, Ipo7, Iqgap2,
Irs2, Ism1, Isyna1, Itga3, Itga4, Itga6, Itga7, Itgav, Itgb8, Itpk1, Itpr1, Itpr2, Itprid2, Ivns1abp, Jakmip3, Jam2, Jun, Katnbl1, Kcnf1, Kcnip1, Kcnk10, Kcnk3, Kcnmb4, Kcnq5, Kctd15,
Khdrbs3, Khk, Kif23, Kif26b, Kif5c, Klf15, Klf3, Klf4, Klf9, Klhdc8a, Klhl13, Klhl29, Klrg2, Krt19, Krt20, L1cam, Lad1, Lama2, Lama5, Lamp3, Lars2, Lbh, Lck, Lcorl, Lef1,
Lemd1, Lepr, Lgals2, Lgalsl2, Lgi3, Lhfpl4, Lhx1, Lhx2, Lhx8, Lhx9, Lig3, Lingo3, Llgl2, Lman1l, Lmo1, Lmo4, Lonp1, Lonrf3, Lpar1, Lratd1, Lratd2, Lrba, Lrp2, Lrp8, Lrpprc,
Lrrc75b, Lrrfip1, Lsm12, Ltbp4, Lurap1l, Lxn, Lyn, Lypd6, Lztfl1, Mab21l3, Macir, Mageh1, Magohb, Mal, Map1b, Map2k3, Map3k6, Map7, Mapk13, Mapkapk3, Matr3, Max, Mbnl1, Mcam, Mccc1,
Mcm3, Mcm7, Mcts2, Mdm2, Me3, Med1, Mef2c, Megf10, Megf9, Meis2, Mfap3l, Mfrp, Mfsd2a, Mfsd6, Mical1, Mid1ip1, Miga1, Milr1, Mir100hg, Mlc1, Mlph, Mmp10, Mmp13, Mmp16, Mmp3,
Morc4, Morn4, Mov10l1, Mphosph10, Mpp7, Mpzl2, Mrpl15, Mrpl47, Mrps31, Msi2, Msx2, Mtcl1, Mthfd1, Mthfd1l, Mthfd2, Mtmr10, Mtmr7, Mtss1, Mtus1, Mybbp1a, Mycl, Myl9, Mylk, Mzt1, Naa15,
Naf1, Nap1l1, Nap1l2, Napb, Nat8l, Nav2, Nbea, Nbeal2, Ncald, Ncam1, Nceh1, Ndn, Ndst3, Ndufa10, Ndufaf4, Nebl, Necab2, Nectin3, Nedd9, Nefm, Nek1, Nemf, Nes, Neto2, Nfib,
Ngef, Nhlrc1, Nid1, Nif3l1, Nin, Ninj2, Nkain2, Nkx2-5, Nlrx1, Nme5, Nmnat2, Nnat, Nod1, Nol3, Nolc1, Nop56, Nop58, Nos3, Notch1, Npas2, Npas3, Npl, Nptx1, Nr2c1, Nr2f1,
Nr2f2, Nrarp, Nrcam, Nrp2, Nrxn2, Nsd2, Ntn4, Ntng1, Nuak1, Nuak2, Nucleolin, Nudt6, Nup210, Nupr1, Nxph3, Odad4, Odc1, Olfm1, Ooep, Ophn1, Oprk1, Osbpl3, Osbpl6, Osgin1, Otud1,
Otud6b, Otud7a, Otx1, Oxct1, Oxr1, P2rx7, P2ry2, P3h2, Pa2g4, Padi2, Pantr1, Panx2, Paqr3, Paqr9, Parm1, Parvb, Patz1, Pax3, Pax6, Pcdh18, Pcgf5, Pcmtd1, Pcnx4, Pcolce2, Pcsk4,
Pcsk9, Pde1a, Pde1b, Pde3b, Pdgfb, Pdgfc, Pdgfd, Pdgfrl, Pdhb, Pdk4, Pdlim5, Pdpn, Pdrg1, Pdx1, Pdzrn3, Peg10, Per2, Perp, Pfn2, Pfn4, Pgf, Phgdh, Phlda1, Phlda3, Pi15,
Pianp, Pid1, Pigf, Pitpnm3, Pkp1, Pkp2, Pla2g2e, Pla2g7, Plaat1, Plcb4, Plch1, Plcl2, Plcxd2, Plek2, Plekha7, Plin2, Plod2, Plpp7, Pls1, Plvap, Plxna2, Pml, Pnck, Pnkd, Podxl,
Pole3, Polr1f, Pop1, Porcn, Pou3f3, Ppa1, Ppargc1a, Ppcdc, Ppfibp2, Ppid, Ppl, Ppp1r14c, Ppp1r1a, Ppp1r3d, Ppp1r9a, Prdm1, Prdm16, Prdm8, Prdx6, Prelid2, Prelid3a, Prelp, Prex2, Prickle2, Prkaa2,
Prkar1b, Prkg2, Proca1, Prodh, Prph, Prr15, Prss12, Prune2, Prxl2a, Psrc1, Ptchd4, Ptgds, Ptger4, Ptgs1, Ptgs2, Ptk2b, Ptpn4, Ptprb, Ptprk, Ptprn, Ptprn2, Pttg1ip2, Pus7, Pvt1, Pxdc1,
Rab27b, Rab37, Rab6b, Rab7b, Rabggtb, Rai14, Ralgps2, Ramp2, Rap1gap2, Raph1, Rarres1, Rasa1, Rasgrf1, Rassf4, Rassf5, Rbis, Rbm24, Rcan2, Rcbtb2, Rcc1, Reep2, Rem2, Renbp, Repin1, Rerg,
Rfx3, Rgl1, Rgs16, Rgs2, Rgs20, Rgs3, Rhbdl3, Rhpn2, Rims2, Rin1, Riok3, Ripor2, Ripply3, Rnd1, Rnf144b, Rnf182, Rnf227, Rnf32, Rorc, Rpf2, Rpl14, Rpl23, Rpl3, Rpl37rt, Rpl7l1,
Rprm, Rps25, Rps6ka6, Rptor, Rragd, Rrm2b, Rrp1b, Rrs1, Rsph1, Rtn2, Rtn4, Sall1, Sall3, Sap30, Sc5d, Scara3, Scara5, Schip1, Scn5a, Scrn1, Scube3, Sdr42e1, Sec22c, Sema3a, Sema5a,
Sema5b, Septin10, Septin4, Serpinb8, Serpine1, Serpinf1, Serping1, Setd6, Sfrp1, Sgcd, Sgf29, Sgk3, Sh3bgr, Sh3bgrl2, Sh3rf3, Shc3, Shc4, She, Shh, Shisal2b, Shox2, Shroom2, Shroom3, Siah2, Sik1,
Sinhcaf, Sipa1l1, Six4, Slc14a1, Slc16a14, Slc16a3, Slc19a1, Slc1a5, Slc20a2, Slc22a23, Slc24a3, Slc25a12, Slc25a23, Slc25a25, Slc25a29, Slc25a33, Slc25a45, Slc27a1, Slc29a2, Slc2a10, Slc2a3, Slc2a4, Slc2a6, Slc35e4, Slc38a1,
Slc39a10, Slc41a2, Slc43a1, Slc4a4, Slc6a15, Slc6a6, Slc7a1, Slc7a3, Slc7a4, Slc7a7, Slc9a2, Slc9a7, Slc9a9, Slco3a1, Slco5a1, Smagp, Smc2, Smpdl3a, Smpdl3b, Snap91, Snca, Snhg10, Snhg5, Snhg6, Snhg7,
Snhg8, Snrpn, Snurf, Snx6, Sod3, Sorbs2, Sorl1, Sort1, Sos2, Sowahc, Sox11, Sox2, Sox21, Sox6, Sp6, Sp8, Spats1, Spats2l, Spint2, Spmip7, Spns2, Spock2, Spp1, Spred1, Sprr1a,
Sprr1b, Spry4, Spsb4, Sptbn2, Srrm4, Sspn, St3gal1, St8sia2, St8sia4, Stac, Stard5, Stc2, Steap1, Stk17b, Stk25, Stk32b, Stmn2, Stom, Ston1, Ston2, Stox2, Stx1b, Stxbp6, Sucla2, Sult2b1,
Susd5, Suv39h2, Swap70, Syn1, Syncrip, Syndig1, Syne2, Syngr1, Synj2, Syt11, Syt12, Syt3, Sytl2, Tac1, Tacstd2, Taf1d, Tagln, Tagln3, Tbc1d31, Tbx20, Tbx3, Tcea1, Tcf7, Tchh, Tead3,
Tenm3, Tenm4, Tesl2, Tet1, Tex9, Tfap2a, Tfb2m, Tfrc, Tg, Tgif2, Tgm4, Thg1l, Thsd4, Timm9, Timp1, Tiparp, Tjp2, Tlcd4, Tlcd5, Tln2, Tlr1, Tlr3, Tm4sf1, Tma16, Tmeff2,
Tmem121, Tmem144, Tmem151a, Tmem151b, Tmem171, Tmem185b, Tmem200a, Tmem223, Tmem238, Tmem243, Tmem25, Tmem38b, Tmem41a, Tmem45a, Tmem47, Tmem70, Tmem74, Tmie, Tmod2, Tnc, Tnnt2, Togaram1, Tomm5, Tomt, Tpd52l1,
Tph2, Tpm2, Tpm3, Tppp3, Tpsb2, Tpst2, Trabd2b, Tram1l1, Trim16, Trim2, Trim37, Trim9, Trpa1, Trpc1, Trub1, Tsc22d1, Tspan12, Tspan15, Tspan2, Tspan33, Tspan7, Tspoap1, Tspyl5, Ttc39b, Ttyh1,
Tubb2b, Twist2, Tyw5, Uap1, Ubqln2, Ubr2, Uck2, Unc13b, Unc5b, Upp1, Uqcr10, Usp2, Usp37, Utp4, Vav3, Vcam1, Vcan, Vcpkmt, Vdr, Vit, Vldlr, Vma22, Wdr12, Wdr43, Wdr46,
Wdr70, Wfdc2, Wnt4, Wnt5b, Wnt7a, Wscd2, Wwc1, Wwp1, Wwtr1, Xk, Xtbd1, Xylb, Yipf4, Zbtb18, Zbtb20, Zbtb7c, Zbtb8b, Zcchc12, Zdhhc14, Zdhhc2, Zdhhc3, Zeb2, Zfhx4, Zfp91, Zfpm2,
Zhx2, Zic5, Zkscan1, Zswim6

Study: GSE38001
